Organism: Homo sapiens
Source: ChEA3 benchmark signatures
Content: genes that go down after a single transcription factor is knocked out, knocked down or overexpressed (GEO study)

Genes (221):
AARS1, ABL1, ABL2, ACACA, ACADVL, ACTB, ACTG1, ACTN4, ADAR, AHNAK2, AKT1, ALDOA, ANPEP, ANXA1, ARHGEF2, ARID1A, ASPM, ASS1, ATF4, ATN1, ATP1A1, ATP1B3, ATP5F1B, B4GALT1, BCAR1,
BMP2K, CALU, CAMK2D, CANX, CAPN2, CAV1, CAVIN1, CCDC80, CCT8, CD109, CDC25B, CDC42EP1, CDCP1, CEBPB, CEP55, CKS2, CLDN1, CLMP, CLPTM1L, CNN3, COL12A1, COL4A2, CSF1, CTNNAL1, CTSB,
CTSL, CXCL1, CXCL5, DDIT4, DDX21, DFFA, DIAPH1, DKK1, DPYSL2, DSP, DST, DUSP4, DYNC1H1, ECE1, EIF3C, EIF4A1, EIF4EBP1, EIF6, ENO1, EPAS1, EPHA2, EPRS1, ERRFI1, ETS2, FADS1,
FADS2, FBXO32, FDFT1, FDPS, FLNA, FN1, FSTL1, FTL, GANAB, GAPDH, GNB1, HELZ2, HMGA1, HMGB1, HMGN2, HMOX1, HNRNPM, HNRNPUL1, HOOK1, HSP90AA1, HSPA1A, HSPA9, HSPB1, HUWE1, IARS1,
ICAM1, ICMT, IGFN1, ILF3, IPO5, IRAK1, ITGA3, JADE2, JAK1, KPNB1, LGALS1, LMNA, LONP1, LOX, MACF1, MAT2A, MAT2B, MAZ, MCM3, MCM4, MED12, MET, MICALL1, MKI67, MLLT1,
MMP14, MSN, MT-ATP6, MT-CO1, MT-CYB, MT-ND1, MT-ND4, MT-ND5, MTHFD2, MTRNR2L1, MTRNR2L12, MTRNR2L8, MX1, MYBBP1A, MYBL2, MYO10, NAA50, NAMPT, NCBP1, NFIX, NIBAN1, NIBAN2, NNMT, NUCLEOLIN, NUP210,
NUP62, OAS3, P3H2, PABPN1, PAICS, PALM2AKAP2, PARP1, PDXK, PFKP, PKM, PLEKHM2, PLXNA1, PPIA, PRKDC, PRLR, PRPS1, PRUNE2, PSAT1, PTMA, PTMS, PYGB, PYGL, RAB27B, RPSA, SACS,
SAMHD1, SARS2, SDC4, SERPINE2, SET, SLC16A2, SLC22A5, SLC25A37, SLC25A5, SLC39A1, SLC39A14, SLC3A2, SOD2, SPAG9, SQSTM1, SRP14, STAG2, STC2, STOML2, TAGLN2, TENT5A, THY1, TIMP2, TM4SF1, TMPO,
TMSB10, TMSB4X, TNFRSF1A, TOP2A, TPI1, TRIM25, TTPAL, TUBA1B, TUBA1C, TXNDC5, TYMS, U2AF2, UAP1, UBB, UCHL1, VANGL1, VCP, VGLL3, WARS1, XPOT, YARS1

Experiment: FOXQ1 SIRNA BT549 HUMAN GSE79586 RNASEQ DOWN
